Gene list: Effects Uva Radiation Keratinocytes GSE96596 1
Species: Homo sapiens
Database: Enrichr library RNAseq Automatic GEO Signatures Human
Study: GSE96596
Set type: genes differentially expressed between conditions of a GEO RNA-seq study

Up-regulated or higher (250):
AATF, ABCF1, ABHD17AP1, ADAMTS15, ANKRD52, ANTXR2, APLN, ARHGAP18, ARL4C, ATAD3B, BCCIP, BMS1, BOP1, CACYBP, CCDC138, CCDC86, CCNE2, CCT2, CD83, CDC25A, CDC6, CDC7, CENPE, CENPI, CENPO,
CHAF1A, CHAF1B, CHURC1-FNTB, CIP2A, CLN6, CLSPN, CLUH, CMPK2, COL4A1, CSRNP1, CSTF2, CTPS1, CXCL1, CYP27B1, DBF4B, DGCR8, DHCR24, DHFR, DHX29, DHX37, DHX9, DNAJC11, DNAJC9, DNMT1, DSCC1,
DTL, DTX3L, E2F1, EHD1, EIF4G1, EIF5B, EME2, ENC1, ERCC2, EXO1, EXOSC3, EXOSC9, FAM111B, FANCA, FASN, FEN1, FOSL1, FOXP1, FUBP1, FUS, GBP1, GINS1, GINS2, GINS4, GPATCH4,
GRWD1, GYS1, HELLS, HELZ2, HERC6, HNRNPA1P33, HNRNPM, HNRNPU, HSP90AA1, HSPE1, IFI44, IFIT1, IFIT3, IFNK, INTS9, IPO4, ITGB6, KRTAP2-3, L1TD1, LFNG, LMNB1, LPIN1, LTV1, LYAR, MAP3K14,
MB21D2, MCM10, MCM2, MCM3, MCM4, MCM5, MCM6, MED22, METTL3, MLKL, MOB3B, MRTO4, MSH2, MSMP, MX1, MX2, MYBBP1A, NAA40, NASP, NAV3, NCAPD3, NCAPG, NCOA5, NEDD4L, NEXN,
NF2, NLRP2, NOC2L, NOL11, NOL6, NOL9, NOP56, NSUN2, NUCLEOLIN, NUP35, NUP62, OAS1, OAS3, ORC1, PAICS, PALD1, PARP1, PARP9, PDSS1, PFAS, PFKFB3, PHLDB1, PKP2, PMEPA1, PNPT1,
POLA1, POLD3, POLE, POLE2, POLR3H, PPIL2, PPM1G, PRICKLE1, PSMC3IP, PSME3, PUS1, PYCR3, RBL1, RBM19, RFC2, RFC5, RIGI, RNF145, RNF207, RP11-512M8.5, RPF2, RRM2, RRP15, RRP36, RRP7A,
RRS1, RTEL1, RUNX1, RWDD4P2, S1PR1, SACK1A, SAMD9, SEPHS1, SERTAD4, SF1, SFPQ, SFXN1, SFXN2, SGO2, SH2D4A, SHANK3, SHFL, SKP2, SLC19A1, SLC25A13, SLC29A1, SLC43A3, SLC45A3, SLC4A2, SLITRK6,
SMURF2, SP110, SPAG1, SPARC, SPC25, SPDL1, SPOCD1, SRRT, SRSF2, STAMBPL1, STARD13, SYK, TANGO6, TARDBP, TCF19, TCOF1, TEDC2, TEX261, TFRC, TGFB2, TGFBR2, TIMCC, TIPIN, TMEM201, TMEM97,
TNF, TOMM40, TONSL, TRDMT1, TRIM14, TRIM21, TRIM56, TRMT6, TRMT61A, TUBA4A, TUBB4B, UCN2, UHRF1, USP18, UTP20, UTP4, VEGFC, WDR76, WDR77, WRAP53, XAF1, XRCC2, ZNF367, ZNF512, ZWINT

Down-regulated or lower (250):
ABC7-42404400C24.1, ABCG1, ABLIM2, AC255361.1, ADAMTSL4, ADM2, AKR1C1, AKR1C2, ALDH1L2, ALOX15B, ARHGEF37, ARRDC3, ASNS, ASS1, ATF3, ATP12A, ATP8B2, AVPI1, BAMBI, BCL2L1, BNIP3L, BTG1, BTG2, C1orf74, C22orf23,
CALCOCO1, CAPNS2, CASZ1, CBS, CCPG1, CD55, CDC25B, CDKN1A, CDKN1C, CHAC1, CHMP1B, CLDN1, CLDN7, CLIP2, CRAT, CREBRF, CRYAB, CRYBG2, CSPG4, CYP1A1, DDIT3, DDIT4, DENND2C, DIXDC1, DNAJB9,
DNER, DSC1, DSG3, DUSP1, EEF1A1, EFNA3, EIF4A2, EPHB3, EPPK1, FADS3, FBXL20, FN1, FOLR3, FTH1, FTL, FXYD3, FYN, GABARAPL1, GCLC, GDF15, GFPT1, GOLPH3L, GPNMB, GPRC5C, GPSM1,
GRAMD2A, GRHL3, GSN, GULP1, H1-0, H2AC25, H2AC6, HBP1, HDAC5, HEPHL1, HES2, HES7, HKDC1, IGFBP3, IGFBP4, IL1B, IL1RN, IL20RB, INHBA, INPP5D, IRF6, JMY, KCNAB2, KCNG1, KDM3A,
KDM7A, KIF21B, KIF26B, KITLG, KLF13, KLHDC8B, KLHL24, KRT15, KRT16, KRT16P6, KRT17P1, L1CAM, LAMB2, LCE3D, LDAF1, LGALS7B, LOC102724560, LRP11, LRRC8A, LURAP1L, LY6D, MAF, MAP2, MARCHF9, MDM2,
MEF2D, METRNL, METTL25B, MKNK2, MME, MMP14, MMP15, MMP28, MMRN2, MNT, MR1, MTRNR2L1, MTRNR2L12, MTRNR2L8, MXD1, MXD4, MXI1, NCF2, NDRG1, NECTIN4, NFATC4, NGFR, NINJ1, NIPAL3, NLGN2,
NOTCH1, NOTCH3, NRCAM, NTN4, NUPR1, NYNRIN, OAF, OLFML2A, OVOL1, P3H4, PCDH1, PCDHGC3, PCK2, PCMTD1, PDCD4, PGPEP1, PHGDH, PHLDA1, PIK3IP1, PKP1, PLCD1, PLEKHG6, PLEKHM1, PLEKHM1P1, PNLIPRP3,
PNPLA8, PNRC1, POU2F2, PPARA, PPL, PRODH, PRSS8, PSAT1, RALGDS, RAPGEFL1, RASA4, RASSF5, RGMA, RHCG, RND3, RNF144A, RP11-443P15.2, RPL23AP42, RPS6KA2, RRAD, S100A6, SACK1C, SDCBP2, SERPINB2, SERPINB5,
SESN1, SESN2, SH3BP2, SHMT2, SLC1A4, SLC22A15, SLC25A29, SLC2A1, SLC2A3, SLC38A2, SLC67A1, SLC7A11, SMIM14, SQSTM1, SRGAP3, ST6GAL1, ST6GALNAC2, STC2, SYN1, SYT14, TCP11L2, TGM1, THBD, THSD4, TINCR,
TMEM263, TOB1, TP53INP1, TPPP, TRIM6-TRIM34, TSC22D3, TSPAN1, TVP23C-CDRT4, TXNIP, UAP1L1, ULBP1, UNC5B, UPP1, UST, VANGL2, VEGFA, VLDLR, WIPI1, YPEL5, ZC3H6, ZFP36, ZFP36L2, ZMIZ1, ZNF750, ZNF862
